Gene set: Doxorubicin (hydrochloride)_A498
Species: Homo sapiens
Database: Harmonizome dataset Tahoe Therapeutics Tahoe 100M Perturbation Atlas
Description: Doxorubicin (hydrochloride) perturbation in A498 cell line (Tahoe Therapeutics)
Set type: drug perturbation
Association: gene-drug perturbation associations by differential expression of gene following drug perturbation
Measurement: gene expression by RNA-seq

Increased expression (100):
MDM2 SLC5A3 RNF213 SRPK2 GSE1 POLR2A SERPINE1 CD46 DENND2B ABTB2 MAST4 RRM2B MRPS6 ADAM9 CSNK1G1 ANKRD33B SPARC PCLO FBXO22 COL27A1 PLEC AK1 TGFBI FLNA NXN
ANXA4 LARGE1 ARID4B EPS8 HSDL2 LHFPL6 CENPP HELZ TAF3 ZMAT3 APAF1 NDUFAF6 GNAQ NFE2L1 KMT2C SDK1 YWHAQ FDXR DERA ASTN2 WDR43 PTPRJ TRAPPC9 EPB41L2 PPP1R15A
STOM GPHN PCBP2 KDM6A BTBD10 SULF2 HYCC2 UBR3 FCHSD2 KIRREL1 ANKRD10 GDF15 TRPM7 DDB2 SUGCT MYO10 SEPTIN9 MANBA POLH REV3L TNFRSF10A XPC TMEM117 RIC1 SLMAP
TNFRSF10B EXOC6B PSME4 ASAP1 OSBPL3 KALRN CPNE8 QKI ETNK1 TMEM178B TNFRSF10D ABCA12 HSPA4L PALS2 SLCO5A1 RALA ACER2 TBC1D5 MSI2 SPECC1 NPAS3 RBPJ KIF26B NAP1L4 PBX3

Decreased expression (100):
- ASPH (aspartate beta-hydroxylase)
- VIM (vimentin)
- GAPDH (glyceraldehyde-3-phosphate dehydrogenase)
- HSPA5 (heat shock protein family A (Hsp70) member 5)
- CD44 (CD44 molecule (IN blood group))
- GPC6 (glypican 6)
- TMSB10 (thymosin beta 10)
- FTL (ferritin light chain)
- EXT1 (exostosin glycosyltransferase 1)
- UBC (ubiquitin C)
- NAMPT (nicotinamide phosphoribosyltransferase)
- CXCL8 (C-X-C motif chemokine ligand 8)
- TXNRD1 (thioredoxin reductase 1)
- TFPI (tissue factor pathway inhibitor)
- RPS27A (ribosomal protein S27a)
- TPT1 (tumor protein, translationally-controlled 1)
- IGFBP3 (insulin like growth factor binding protein 3)
- HSP90B1 (heat shock protein 90 beta family member 1)
- RAI14 (retinoic acid induced 14)
- CALU (calumenin)
- MAP1B (microtubule associated protein 1B)
- B2M (beta-2-microglobulin)
- RPL23 (ribosomal protein L23)
- PLOD2 (procollagen-lysine,2-oxoglutarate 5-dioxygenase 2)
- MT2A (metallothionein 2A)
- CA12 (carbonic anhydrase 12)
- HSP90AB1 (heat shock protein 90 alpha family class B member 1)
- EIF1 (eukaryotic translation initiation factor 1)
- AHNAK (AHNAK nucleoprotein)
- GLIS3 (GLIS family zinc finger 3)
- HLA-B (major histocompatibility complex, class I, B)
- RPS8 (ribosomal protein S8)
- HSPB1 (heat shock protein family B (small) member 1)
- JUN (Jun proto-oncogene, AP-1 transcription factor subunit)
- NAV2 (neuron navigator 2)
- ARL6IP1 (ARL6 interacting reticulophagy regulator 1)
- FNDC3B (fibronectin type III domain containing 3B)
- YWHAZ (tyrosine 3-monooxygenase/tryptophan 5-monooxygenase activation protein zeta)
- PABPC1 (poly(A) binding protein cytoplasmic 1)
- TOP2A (DNA topoisomerase II alpha)
- RPS6 (ribosomal protein S6)
- PTMA (prothymosin alpha)
- P4HB (prolyl 4-hydroxylase subunit beta)
- RPS5 (ribosomal protein S5)
- TSHZ2 (teashirt zinc finger homeobox 2)
- DCBLD2 (discoidin, CUB and LCCL domain containing 2)
- RPLP2 (ribosomal protein lateral stalk subunit P2)
- RRBP1 (ribosome binding protein 1)
- PLIN2 (perilipin 2)
- AKR1B1 (aldo-keto reductase family 1 member B)
- KYNU (kynureninase)
- RPL19 (ribosomal protein L19)
- GFPT1 (glutamine--fructose-6-phosphate transaminase 1)
- RPL28 (ribosomal protein L28)
- SLC7A11 (solute carrier family 7 member 11)
- S100A10 (S100 calcium binding protein A10)
- RPL12 (ribosomal protein L12)
- NFE2L2 (NFE2 like bZIP transcription factor 2)
- VCL (vinculin)
- STK17A (serine/threonine kinase 17a)
- RPL34 (ribosomal protein L34)
- CDCP1 (CUB domain containing protein 1)
- SPDYA (speedy/RINGO cell cycle regulator family member A)
- ENO1 (enolase 1)
- ACTG1 (actin gamma 1)
- ANXA2 (annexin A2)
- CREB5 (cAMP responsive element binding protein 5)
- MX1 (MX dynamin like GTPase 1)
- RPL31 (ribosomal protein L31)
- GARS1 (glycyl-tRNA synthetase 1)
- SCD (stearoyl-CoA desaturase)
- ZFP36L1 (ZFP36 like 1 zinc finger CCCH-type)
- RPS24 (ribosomal protein S24)
- NRP2 (neuropilin 2)
- PDIA4 (protein disulfide isomerase family A member 4)
- TUBA1B (tubulin alpha 1b)
- PRRC2C (proline rich coiled-coil 2C)
- HM13 (histocompatibility minor 13)
- RPLP1 (ribosomal protein lateral stalk subunit P1)
- TPM4 (tropomyosin 4)
- RHEB (Ras homolog, mTORC1 binding)
- RPL26 (ribosomal protein L26)
- CALM2 (calmodulin 2)
- SP100 (SP100 nuclear body protein)
- MTDH (metadherin)
- AP2B1 (adaptor related protein complex 2 subunit beta 1)
- SDCBP (syndecan binding protein)
- NPM1 (nucleophosmin 1)
- CALR (calreticulin)
- PRKDC (protein kinase, DNA-activated, catalytic subunit)
- FAT1 (FAT atypical cadherin 1)
- HSP90AA1 (heat shock protein 90 alpha family class A member 1)
- RIGI (RNA sensor RIG-I)
- RACK1 (receptor for activated C kinase 1)
- G0S2 (G0/G1 switch 2)
- LDHA (lactate dehydrogenase A)
- SOD2 (superoxide dismutase 2)
- CENPF (centromere protein F)
- EHBP1 (EH domain binding protein 1)
- SLC31A1 (solute carrier family 31 member 1)
